Organism: Homo sapiens
Source: Enrichr library LINCS L1000 Chem Pert
Set type: genes differentially expressed after treatment with a drug or compound
Resource: https://clue.io/

Up-regulated or higher (49):
- ADH5 (alcohol dehydrogenase 5 (class III), chi polypeptide)
- ANKRD10 (ankyrin repeat domain 10)
- AP1S1 (adaptor related protein complex 1 subunit sigma 1)
- AP3D1 (adaptor related protein complex 3 subunit delta 1)
- ARID1A (AT-rich interaction domain 1A)
- ARIH1 (ariadne RBR E3 ubiquitin protein ligase 1)
- ATAD2 (ATPase family AAA domain containing 2)
- ATF7IP (activating transcription factor 7 interacting protein)
- BCR (BCR activator of RhoGEF and GTPase)
- C5 (complement C5)
- CAB39 (calcium binding protein 39)
- CACNA1I (calcium voltage-gated channel subunit alpha1 I)
- CARMIL1 (capping protein regulator and myosin 1 linker 1)
- CCL25 (C-C motif chemokine ligand 25)
- CHD8 (chromodomain helicase DNA binding protein 8)
- CHRNA9 (cholinergic receptor nicotinic alpha 9 subunit)
- CLDN7 (claudin 7)
- COL1A1 (collagen type I alpha 1 chain)
- CROCC (ciliary rootlet coiled-coil, rootletin)
- CTTN (cortactin)
- CYP51A1 (cytochrome P450 family 51 subfamily A member 1)
- DAP (death associated protein)
- DEXI (Dexi homolog)
- DMP1 (dentin matrix acidic phosphoprotein 1)
- ELAC2 (elaC ribonuclease Z 2)
- ERLIN1 (ER lipid raft associated 1)
- FGA (fibrinogen alpha chain)
- FGF5 (fibroblast growth factor 5)
- FPR3 (formyl peptide receptor 3)
- GYS1 (glycogen synthase 1)
- HFE (homeostatic iron regulator)
- HNF4A (hepatocyte nuclear factor 4 alpha)
- JADE2 (jade family PHD finger 2)
- JUN (Jun proto-oncogene, AP-1 transcription factor subunit)
- MNAT1 (MNAT1 component of CDK activating kinase)
- NR0B1 (nuclear receptor subfamily 0 group B member 1)
- NR0B2 (nuclear receptor subfamily 0 group B member 2)
- NUDT7 (nudix hydrolase 7)
- PPARG (peroxisome proliferator activated receptor gamma)
- PRB1 (proline rich protein BstNI subfamily 1)
- PSME3IP1 (proteasome activator subunit 3 interacting protein 1)
- PTK2B (protein tyrosine kinase 2 beta)
- PUM2 (pumilio RNA binding family member 2)
- SH3BP5 (SH3 domain binding protein 5)
- SLC5A6 (solute carrier family 5 member 6)
- SMC1A (structural maintenance of chromosomes 1A)
- SNCA (synuclein alpha)
- TNPO2 (transportin 2)
- UTP14A (UTP14A small subunit processome component)

Down-regulated or lower (100):
- AAK1 (AP2 associated kinase 1)
- ABCE1 (ATP binding cassette subfamily E member 1)
- ADRA1A (adrenoceptor alpha 1A)
- ALDH9A1 (aldehyde dehydrogenase 9 family member A1)
- ALDOA (aldolase, fructose-bisphosphate A)
- AOX1 (aldehyde oxidase 1)
- APRT (adenine phosphoribosyltransferase)
- ARHGEF2 (Rho/Rac guanine nucleotide exchange factor 2)
- ARID3B (AT-rich interaction domain 3B)
- ATP6V0A1 (ATPase H+ transporting V0 subunit a1)
- ATP6V0E1 (ATPase H+ transporting V0 subunit e1)
- BCL6 (BCL6 transcription repressor)
- BGN (biglycan)
- BNC2 (basonuclin zinc finger protein 2)
- CCHCR1 (coiled-coil alpha-helical rod protein 1)
- CCKBR (cholecystokinin B receptor)
- CD164 (CD164 molecule)
- CD7 (CD7 molecule)
- CDC14A (cell division cycle 14A)
- CDC14B (cell division cycle 14B)
- CHST3 (carbohydrate sulfotransferase 3)
- CLEC1B (C-type lectin domain family 1 member B)
- CNOT3 (CCR4-NOT transcription complex subunit 3)
- CNOT8 (CCR4-NOT transcription complex subunit 8)
- COCH (cochlin)
- COL4A3 (collagen type IV alpha 3 chain)
- COLGALT2 (collagen beta(1-O)galactosyltransferase 2)
- CTSD (cathepsin D)
- CYLD (CYLD lysine 63 deubiquitinase)
- CYP2E1 (cytochrome P450 family 2 subfamily E member 1)
- DKFZP434A062 (uncharacterized LOC26102)
- DLGAP2 (DLG associated protein 2)
- DNTTIP2 (deoxynucleotidyltransferase terminal interacting protein 2)
- DPF2 (double PHD fingers 2)
- EFCAB11 (EF-hand calcium binding domain 11)
- EID1 (EP300 interacting inhibitor of differentiation 1)
- EIF1AX (eukaryotic translation initiation factor 1A X-linked)
- EIF4B (eukaryotic translation initiation factor 4B)
- ENPP1 (ectonucleotide pyrophosphatase/phosphodiesterase 1)
- EPAS1 (endothelial PAS domain protein 1)
- FEZ2 (fasciculation and elongation protein zeta 2)
- FXYD7 (FXYD domain containing ion transport regulator 7)
- FZR1 (fizzy and cell division cycle 20 related 1)
- GATA1 (GATA binding protein 1)
- GINS3 (GINS complex subunit 3)
- HOXD10 (homeobox D10)
- HSPH1 (heat shock protein family H (Hsp110) member 1)
- HUNK (hormonally up-regulated Neu-associated kinase)
- HUS1 (HUS1 checkpoint clamp component)
- IDH3A (isocitrate dehydrogenase (NAD(+)) 3 catalytic subunit alpha)
- IFI44L (interferon induced protein 44 like)
- IFIT2 (interferon induced protein with tetratricopeptide repeats 2)
- IFNA2 (interferon alpha 2)
- IFT74 (intraflagellar transport 74)
- IFT81 (intraflagellar transport 81)
- IGFALS (insulin like growth factor binding protein acid labile subunit)
- IGFBP1 (insulin like growth factor binding protein 1)
- IGHM (immunoglobulin heavy constant mu)
- IL16 (interleukin 16)
- IL27RA (interleukin 27 receptor subunit alpha)
- INTS9 (integrator complex subunit 9)
- IQGAP1 (IQ motif containing GTPase activating protein 1)
- ITSN1 (intersectin 1)
- KCNA2 (potassium voltage-gated channel subfamily A member 2)
- KLHL20 (kelch like family member 20)
- LINC00574 (long independently transcribed non-coding RNA 574)
- LPCAT4 (lysophosphatidylcholine acyltransferase 4)
- MELK (maternal embryonic leucine zipper kinase)
- MPP3 (MAGUK p55 scaffold protein 3)
- MSX1 (msh homeobox 1)
- NPEPL1 (aminopeptidase like 1)
- NRG1 (neuregulin 1)
- NRP1 (neuropilin 1)
- NRXN2 (neurexin 2)
- P2RY14 (purinergic receptor P2Y14)
- P2RY2 (purinergic receptor P2Y2)
- PAGR1 (PAXIP1 associated glutamate rich protein 1)
- PHC1 (polyhomeotic homolog 1)
- PIN1 (peptidylprolyl cis/trans isomerase, NIMA-interacting 1)
- PKLR (pyruvate kinase L/R)
- PPIA (peptidylprolyl isomerase A)
- PPP2R5D (protein phosphatase 2 regulatory subunit B'delta)
- PTMA (prothymosin alpha)
- PUS7L (pseudouridine synthase 7 like)
- RACGAP1 (Rac GTPase activating protein 1)
- RBCK1 (RANBP2-type and C3HC4-type zinc finger containing 1)
- REEP4 (receptor accessory protein 4)
- RELB (RELB proto-oncogene, NF-kB subunit)
- RPA1 (replication protein A1)
- RREB1 (ras responsive element binding protein 1)
- SYNRG (synergin gamma)
- TBX10 (T-box transcription factor 10)
- TGFBR2 (transforming growth factor beta receptor 2)
- TGM1 (transglutaminase 1)
- TGM2 (transglutaminase 2)
- TMEM267 (transmembrane protein 267)
- TSPAN6 (tetraspanin 6)
- UBR7 (ubiquitin protein ligase E3 component n-recognin 7)
- WASHC3 (WASH complex subunit 3)
- WWC2 (WW and C2 domain containing 2)

Set: CPC006 TYKNU 6H-niclosamide-10.0
